Gene list: 5Week Islets Abca12 Pancreas GSE140377 1
Species: Mus musculus
Database: Enrichr library RNAseq Automatic GEO Signatures Mouse
Study: GSE140377
Set type: genes differentially expressed between conditions of a GEO RNA-seq study

Up-regulated or higher (250):
Fam20a, 4933427I04Rik, Ccdc148, Rec8, Ehhadh, Tctn1, Dpp10, Igf2bp2, Has3, Smarca1, Plaat3, Fhad1, Caprin2, Serpinc1, Zfp866, Stk10, Trim7, Nr1i2, Sft2d1, Poli, Gm1818, Pianp, St8sia2, Gipr, Plekha4,
Phldb1, Zfp949, Nrxn2, Tafa1, Il23a, BC024139, Gm13394, Cfap263, Cfap119, Gm6345, Fus, Taf9, 4833420G17Rik, Apoa2, Syce2, Fbxw15, Fmo2, Rbms3, Frzb, Edn2, Lrrc36, Slc6a20a, Nt5c3, Ccsap, 0610030E20Rik,
Snapc3, Cct6b, Srpk2, Fam177a, BC025920, Gng7, Fyb2, Cd84, Siglech, Iqcg, Rasa2, Gm14288, Luc7l3, Igf2, Armc2, BC016579, Lsm6, Gm16209, Dnah9, Tgif2, Tatdn3, Sparcl1, Rdh12, Cavin1, Gm20605,
Sox11, Fsip1, Slc22a21, Pcdha1, Fmo4, Cym, Gm10762, Gm3373, Myo3a, Slc28a2b, Slc12a1, Apln, Hnrnpdl, Rxfp2, Cep70, Nherf4, B3gat2, Lrrfip1, Anpep, Cd96, Fmo1, Tceal1, Rtl4, Msh5, Cdca4,
Cd9, Gm14569, Ddb2, Mmd, Marcksl1, Gas2, Osgepl1, Phex, Rbm5, Abcc2, Fbxl2, Tex9, Gm44984, Fbxw24, Bnip2, Prok1, Gm14434, Galr2, Tubb4a, Gm10662, D3Ertd751e, Cpb2, Sfxn4, Slc28a2, Tmc3,
Rnpc3, Antxr1, Fam229b, P2ry6, Gm17825, Wdr20, Tcp11, F2r, Gcnt4, Slc18a2, Parp14, BC051142, Hnrnph3, Ift88, St6galnac6, Ankef1, Fam13c, Zbtb26, Nnt, Cacna2d3, Gm7334, Pcdhga8, Ntrk3, Mlph, Wdr38,
Ptpn22, Hspb7, LTO1, Gm21451, Rbmx2, C8b, Gm5891, Dbndd2, Gm12258, Ppil6, Snhg11, Jhy, Ghrl, Hdx, Stkld1, Elf4, Cntn2, Cetn4, Adam1a, Cytip, Egfl8, Fxyd3, Gm12879, Dnm1, Nipal1,
Ripply3, Ccdc74a, Rbm12b2, Cfap54, Galnt4, Cit, Cimip2a, Ngb, Eno3, Khdc4, Usp13, Sfxn2, Exo5, Syt16, Tpm2, Casq2, Capsl, Tbx6, Gnai1, Rad51ap2, Gm18537, Sorcs1, Fam78a, Lingo3, Rnf144b,
Terf1, Csrnp3, Sema6a, Grik2, Bclaf3, Cd209c, Ccdc34, Ly6m, Mlxipl, Susd4, Scaper, Zc3h6, Ncs1, Fank1, Rdh5, Adgrg3, Gnb4, Eaf2, Spag1, Cdkn1c, Zfp874b, Mfsd2b, Fbxw25, Lgals4, Aopep,
Zfp973, Calm2, Ankrd45, Defb42, Slc2a2, AU041133, Ankrd6, Ahrr, B3galnt1, Speer2, Plscr4, Ccdc39, Gm5105, Nme5, Gm6741, Aspn, Atp1b2, Srbd1, Wdfy1, 9130230L23Rik, Ak9, Fer1l6, Mns1, Rtp3, Rps27a-ps3

Down-regulated or lower (250):
Ugt1a1, Srprb, Ybx3, Gm10145, Eif4ebp2, Tln1, Ms4a6c, Skic3, Ascc3, Paqr3, Xpot, Nupr1, Klf15, Zfp106, Kdm1b, Smyd5, Rcc2, H1f2, Txnl4a, Tbc1d16, Wdfy4, Eif4g1, Rundc3b, Tsen2, Dnajb12,
Plod1, Nbas, Pnpla6, Ttyh1, Alkbh5, Zfp628, Tap1, Pabpc4, Acsl4, Ptprt, Shc1, Prkca, Chpf, Lpcat1, Gtpbp2, Diaph3, Eml6, Pcdha8, Ficd, Lztr1, Ccng1, P2ry14, Slc38a12, Bcl9l, Wdr72,
Zfyve9, Zfp36l2, Trib3, Nol6, Scarf2, Trpc3, RP23-253I14.4, Bst2, Cnnm2, Kcnip1, Cldn23, Tmt1a2, Gpcpd1, Vipr2, Slc19a2, Emilin1, Gnptab, Gcfc2, Akt1s1, P3h4, Syt4, Pcdhgc3, Gnpnat1, Map3k20, Endog,
Wfs1, Tep1, Yrdc, Ahcy, Josd1, Gm14388, Cpox, Kdm4a, Gcn1, Kif13a, Nceh1, Sphk2, Aldh1l1, Btc, Dglucy, Ms4a6d, Pom121, Nploc4, Ddx54, Pdgfra, Fbxw4, Phlda3, Them6, Serpina10, Gpr135,
Madd, Rnf185, Dact1, Otub2, Nebl, Dpp3, Crlf1, Cnnm1, Ifrd2, Tex261, Fetub, Olfml3, Slc66a3, Vars1, Cad, Scand1, Pitpnm2, Ciart, Rexo2, Ipo4, Sytl1, Nhlrc1, Iqsec2, Phgdh, Fbl-ps2,
Tmem248, Trabd, Tgfbi, Ndufaf4, Ptgis, Rspo4, Actr3b, Galnt2, Polr1a, Zfp593os, Arfgef1, Trmt61a, Stbd1, Ubqln4, Tbrg1, Apol7b, Atic, Crtap, Edem2, Ccdc47, Dhdds, Nanp, Noc2l, Mars1, Slc35h1,
Nedd9, Iars1, Eif3b, Tbc1d9b, Hapln4, Pcdhb21, Fcgr1, Rap1gap2, Map3k10, Gbe1, Krt87, Exoc3l2, Pde10a, Gm12366, Eif4g3, Cebpb, Srm, Elmo1, Btbd19, Galk1, Slc6a9, Gpt2, Kcne3, Scamp4, Gm8741,
Fam222a, Foxl3, Zbed3, Rusc1, Nabp1, Gsto1, Hs6st3, Smo, Celsr1, St6galnac4, Cep104, Arel1, Plk3, Zfp862-ps, Msl3l2, Slc68a1, Nfic, Steap1, Pold2, Mogs, Inka2, Cep170b, Mrs2, Rab39b, Zfp1009,
Derl1, Fbxo31, Nup210, Fndc3b, Gm20458, Gm13461, Gpr108, AI661453, Fam120c, Aldh1l2, Rnf126, Acad11, Sybu, Zbtb18, Ptk2, Slc16a6, Edem1, Tor1b, Tlr13, Zmat3, Ctif, Atf6, Ldlrad3, Snd1, Pcnx3,
Gm5559, Eprs1, Psrc1, Psat1, Utp20, Trim27, Gna12, GM21967, Ckap4, Dnajc22, C2cd2l, Tmem97, Pex1, Akap1, Serpina3n, Sec31a, Asns, Eif4ebp1, Mknk1, Mybbp1a, Niban1, Tmem267, Aldh18a1, Got1, Gorasp2
